Organism: Homo sapiens
Source: DSigDB
Evidence: expression signature from Connectivity Map microarrays

Up in HL60 cells (18):
KYNU THBS1 TSC22D3 DOCK4 FKBP5 ARL4C MAFB DUSP4 FPR1 SDC2 DUSP1 PER1 SLC16A10 AREG ADORA3 IL1R2 PDE4B NR4A2

Up in PC3 cells (6):
- IL11 (interleukin 11)
- DUSP1 (dual specificity phosphatase 1)
- ISG20 (interferon stimulated exonuclease gene 20)
- LIMD1 (LIM domain containing 1)
- CD55 (CD55 molecule (Cromer blood group))
- STC1 (stanniocalcin 1)

Compound: rolipram
